Organism: Homo sapiens
Source: Enrichr library LINCS L1000 Chem Pert
Set type: genes differentially expressed after treatment with a drug or compound
Resource: https://clue.io/

Up-regulated or higher (54):
CCHCR1 PRCP HNRNPH2 LAP3 APEH ADRA1A HGD BTBD2 BUB1 SMYD3 COQ8A IL1R2 COLGALT2 ATG9A ATP2B1 BTF3P11 PGRMC1 CDC42 PRAF2 CASP6 ARID4B C11orf71 CD80 CACNG5 FAM184A
LEPR PLS1 CDC40 CACNG4 ADRA2A ADAP1 ARID5B TRIM13 ATG13 WASHC3 CCDC144A NPRL3 ASB4 CCDC59 ADO HDGFL3 SLC5A6 PLEKHH3 ARFIP1 BCL6 SOS2 ME2 CYTH1 POLR2E MAP7D1
CCDC25 CLN3 CCT8 GNA11

Down-regulated or lower (32):
ABCA6, ASCC3, BAHD1, BCLAF1, CALY, CARMIL1, CD7, CDK17, CDKN2D, CYP3A43, ERLIN1, ESYT1, GPRASP3, GRM1, IQCH, ITGBL1, KCNS3, LRP3, MELK, PPIB, PPIC, PPID, PSME1, PTPN13, SERPINA6,
SH3BP5, XBP1, ZFAND5, ZNF148, ZNF443, ZNF512B, ZSCAN2

Gene set: CPC005 A549 6H-triamcinolone diacetate-10.0
